# BRD-K16621777_S1174_VCAP_24.0_h_10.0_um

Organism: Homo sapiens
Source: Harmonizome dataset LINCS L1000 CMAP Signatures of Differentially Expressed Genes for Small Molecules
Set type: small molecule perturbation
Association: gene-small molecule associations by differential expression of gene following small molecule perturbation
Measurement: gene expression by L1000 assay

Increased expression (73):
- ACSL3 (acyl-CoA synthetase long chain family member 3)
- AGR2 (anterior gradient 2, protein disulphide isomerase family member)
- ANPEP (alanyl aminopeptidase, membrane)
- ARFIP2 (ARF interacting protein 2)
- ATF5 (activating transcription factor 5)
- ATP6V0B (ATPase H+ transporting V0 subunit b)
- AZGP1 (alpha-2-glycoprotein 1, zinc-binding)
- B4GALT1 (beta-1,4-galactosyltransferase 1)
- BIK (BCL2 interacting killer)
- CD36 (CD36 molecule (CD36 blood group))
- CD47 (CD47 molecule)
- CDKN1A (cyclin dependent kinase inhibitor 1A)
- COBL (cordon-bleu WH2 repeat protein)
- COL9A3 (collagen type IX alpha 3 chain)
- CSRP1 (cysteine and glycine rich protein 1)
- CTSB (cathepsin B)
- CUX2 (cut like homeobox 2)
- CXCL5 (C-X-C motif chemokine ligand 5)
- CYB5R1 (cytochrome b5 reductase 1)
- DDIT4 (DNA damage inducible transcript 4)
- DNAJB2 (DnaJ heat shock protein family (Hsp40) member B2)
- FADS1 (fatty acid desaturase 1)
- FDFT1 (farnesyl-diphosphate farnesyltransferase 1)
- GLRX (glutaredoxin)
- H1-0 (H1.0 linker histone)
- HOMER2 (homer scaffold protein 2)
- HSD17B11 (hydroxysteroid 17-beta dehydrogenase 11)
- IDI1 (isopentenyl-diphosphate delta isomerase 1)
- IFI6 (interferon alpha inducible protein 6)
- IGF1R (insulin like growth factor 1 receptor)
- IRS1 (insulin receptor substrate 1)
- IRS2 (insulin receptor substrate 2)
- ITGB5 (integrin subunit beta 5)
- LDLR (low density lipoprotein receptor)
- LGMN (legumain)
- LIMK2 (LIM domain kinase 2)
- MAGED1 (MAGE family member D1)
- MARCKSL1 (MARCKS like 1)
- MFAP5 (microfibril associated protein 5)
- MICALL1 (MICAL like 1)
- MSMB (microseminoprotein beta)
- MT1M (metallothionein 1M)
- MYBPC1 (myosin binding protein C1)
- NFKBIA (NFKB inhibitor alpha)
- NKX3-1 (NK3 homeobox 1)
- NPC2 (NPC intracellular cholesterol transporter 2)
- ORMDL2 (ORMDL sphingolipid biosynthesis regulator 2)
- PEX11A (peroxisomal biogenesis factor 11 alpha)
- PLEKHJ1 (pleckstrin homology domain containing J1)
- PLPP1 (phospholipid phosphatase 1)
- PPP3CA (protein phosphatase 3 catalytic subunit alpha)
- RAB4A (RAB4A, member RAS oncogene family)
- RAP1GAP (RAP1 GTPase activating protein)
- RHOC (ras homolog family member C)
- SCAND1 (SCAN domain containing 1)
- SERPINA3 (serpin family A member 3)
- SIK1 (salt inducible kinase 1)
- SLC26A2 (solute carrier family 26 member 2)
- SLC30A1 (solute carrier family 30 member 1)
- SLC44A4 (solute carrier family 44 member 4)
- SPDEF (SAM pointed domain containing ETS transcription factor)
- SQSTM1 (sequestosome 1)
- SYNM (synemin)
- TBC1D9 (TBC1 domain family member 9)
- TCN1 (transcobalamin 1)
- TIPARP (TCDD inducible poly(ADP-ribose) polymerase)
- TMCO1 (transmembrane and coiled-coil domains 1)
- TPM1 (tropomyosin 1)
- TRAPPC3 (trafficking protein particle complex subunit 3)
- TRPM4 (transient receptor potential cation channel subfamily M member 4)
- WIPI1 (WD repeat domain, phosphoinositide interacting 1)
- XBP1 (X-box binding protein 1)
- XPNPEP1 (X-prolyl aminopeptidase 1)

Decreased expression (87):
HELLS CEACAM5 SMC1A KIF15 ST7 KCNJ2 PCNA ADGRF5 GINS1 NIBAN1 H4C3 NCAPH ANP32E S100A8 MCM6 CHGB RRM2 CD200 PRSS21 NREP FILIP1L CENPF LMNB1 PCLAF CENPU
IGFBP5 MCM4 TMPO KIF20A CDK1 TYMS PRR7 ENC1 TRDV3 PLK2 DHFR VCAM1 KIF2C MYC DTX4 PDGFRA ENPP2 EFEMP1 TOP2A RAPGEF5 ADISSP TP53 TKT TRD CXCL14
PBK DPYD LRP8 EPS8 GRB7 GUSBP11 MGP EMP1 MCM2 CCNB2 MTA1 TSPAN12 JAG1 MELK NOP56 HMGB2 PDE2A CEACAM6 TACSTD2 UBE2C CLU RCAN2 COL1A2 L1CAM HOPX
1060P11.3 NMU STAR HLA-B TUBB IGHM WFDC1 NPM1 PEG3 HLA-DQB1 CCND2 TGFBR3
